Organism: Homo sapiens
Source: Enrichr library RNAseq Automatic GEO Signatures Human
Set type: genes differentially expressed between conditions of a GEO RNA-seq study

Up-regulated or higher (250):
NBPF15 CAND1 VGF SERPINE1 GNA13 EIF3FP3 IP6K1 LGALS1 COPS5 TNFRSF12A FZD1 LRP8 MTRNR2L10 HSPA13 RPS18 RP11-673C5.1 GTF2H2C_2 NDUFB6 HMGCS1 ZFAND5 RPL21 RPS14 PSMD14 MTRNR2L4 FDFT1
PSMA2 SQLE H1-10 FLCN WDR6 RPL9P8 ARHGEF28 UQCRC1 IST1 PLAUR FADS2 PDGFB AKR1A1 ANKRD28 SLC1A5 LPIN1 RSAD1 UBC NAV3 ABCC3 SUSD5 KCNN4 AHNAK2 FBN1 CTNNB1
NPC1 SKIL RP11-468E2.1 RPL10 RPS9 FLVCR1 CLTC PODXL STXBP3 KRT18 NCAPH2 DNAJC5 ITGB5 RPL3 URB2 H3-3B RPL22L1 GOLGA8B ITGA2 MMP3 ATL2 PCK2 MRPL13 FSTL3 SLC7A11
CYP51A1 ATXN10 STARD4 RPL37 PSMB8 RXRB ATF4 ZNF281 FH LAMB1 FST WEE1 EXTL3 UBBP4 CD46 SEMA3A CCNT1 PLLP RPL4 SLC3A2 MDH1 DNAJB9 RPL10A TXNIP LPIN2
HES1 TRIM23 CLIP4 RRAGC CARS1 EIF4A1 HENMT1 TIA1 UBA52 CMTM4 SMG8 ZNF410 GPR161 GUCY1A2 TM2D3 GNAI3 PDRG1 WDR82 TBC1D2B MCM7 ZNF12 RNF139 UQCRFS1P1 PSMA7 RPA3
E2F6 SCOC LDLR AASDHPPT SERINC1 RPL7 FMC1-LUC7L2 UBL4A NDUFS3 ATP5PO SH2D5 HMGCR HSDL1 SRXN1 RETREG3 PRPSAP2 GLT8D1 DHX32 ATP6V0B PSMA5 NPM3 ZFTA CKS2 RP11-325O24.5 VCP
DCHS1 RPS12 ITGA5 CSRNP1 GPAT4 NRP1 GPNMB PRDX3 NACA RPS13 SALL4 EMP1 ID3 TMEM147 COX7C LRRC42 RPS5 EIF6 ASNS F2RL1 NSDHL CD40 TXNRD1 NDUFA9 DDX56
CLIC1 FDPS PDGFRB HERC4 RP11-80H18.3 RPSAP53 IDI1 SYTL5 HDAC9 TSNAX DHCR24 CCNL2 GJC1 EIF2S2P4 EIF1 RP11-281O15.7 TNFRSF11B CRK JAG1 ARSJ INSIG1 AMIGO2 RHOB BACH1 MIMS1
MARS1 SQSTM1 SLC16A1 CNIH1 GSTO1 RPL36A H2AZ1 TSPAN5 SNRPE RPL41P2 RPS23 CCN2 ITCH SLC20A1 ZNF780A PHF13 KBTBD2 PCID2 GPAT3 ELOVL1 ZSCAN31 YIPF4 AMBRA1 EVA1A RIMS4
RPL31 EXT2 JRK TBC1D4 SLC38A2 PRAME ANKRD1 SLC2A3 SLC1A4 ADIPOR2 SPTLC2 RNF213 SELENOI RPS19 THAP11 ADH5 MSMO1 GTF2H2B HAPSTR1 ELP2 EEF1A1P6 CCNB1 COG4 SLC25A3 FIRRM

Down-regulated or lower (250):
ABHD14B, AC004057.1, ACTN4, ADIPOR1, AGPAT1, AHCYL1, AKT1S1, AL109923.1, ANXA5, AP3S1, APLP2, APOBEC3C, ARF3, ARHGDIA, ARPC2, ATF5, ATP6V0C, BANF1, BCAM, BP-21264C1.1, BUD31, C1QL1, C9orf78, CALM3, CALR,
CALU, CAMK2N1, CANX, CAP1, CAPNS1, CAPZB, CAVIN1, CCDC80, CCNG1, CD99, CDC37, CDK16, CDK2AP1, CETN2, CFL1, CH17-53B9.2, CHMP3, CHORDC1, CHRAC1, CIZ1, CKS1BP3, CLIP3, CLU, COL1A1, COL6A1,
COTL1, CRTAP, CS, CSDE1, CTB-63M22.1, CTD-2369P2.12, CTDNEP1, CYB5R3, DAZAP1, DAZAP2, DBI, DCTN1, DNAJC8, DRAP1, EBNA1BP2, EI24, EIF2AK1, EIF3FP1, EIF4EBP2, EIF5AL1, EPB41L1, EPB41L2, EPB41L3, ERGIC1, ERP29,
FABP5P7, FAM120A, FKBP1A, FLOT2, FN1, FOXRED2, FTH1, FXYD5, GNAI2, GOLM1, GPATCH4, GPS2, GS1-184P14.2, GTF2IP1, GUK1, HAPLN1, HDGF, HLA-B, HMGA1, HMGB1, HMGB1P5, HNRNPA2B1, HNRNPC, HNRNPUL1, HSP90AB2P,
HSPA1A, HSPB1, HYOU1, IDS, IGF2BP2, IGFBP5, IRAK1, ITM2C, KDELR1, KHSRP, KIF1C, LASP1, LDHA, LSM12, LSM3, MAB21L3, MAP4K4, MAX, MAZ, MDC1, MDK, MLF2, MOB3B, MSN, MT-CO2,
MT-ND3, MYBL2, MYH9, NACC1, NCOR2, NEXN, NFIC, NME4, NPIPB3, NPM1, NT5DC2, NUCB1, NUCLEOLIN, NUSAP1, NUTF2, OST4, P4HB, PA2G4, PABPC1, PABPN1, PAPOLA, PATL1, PCBD1, PDIA3, PDIA6,
PDLIM1, PFN1, PGD, PIGT, PKM, PLK1, POLE3, POLR2J3, PPIA, PPIB, PPM1G, PPME1, PRAF2, PRELID1, PRKACA, PRKCSH, PRR11, PRRC2C, PSIP1, PTMA, PTMS, PTP4A2, R3HDM1, RAB1B, RAB5C,
RAB6A, RAB8A, RANBP1, RBM3, RBP1, RCN3, RFLNB, RHOA, RP11-3J10.7, RP11-466H18.1, RP11-47I22.4, RPL11, RPL12P38, RPL26, RPL6P27, RSU1, RTL8A, S100A11, SELENON, SERPING1, SET, SH3BGRL3, SH3KBP1, SHOC1, SKA2,
SLC25A23, SLC39A1, SLC44A3-AS1, SMARCC2, SMN1, SNAPC1, SNRPD3, SNX3, SOD1, SPARC, SRM, SRP14, SRRM1, SSRP1, ST13, SUMO3, TADA3, TAGLN, TAGLN2, TAPBP, TJP1, TMA7, TMEM123, TPH2, TPM2,
TPM3, TPM4, TRIM58, TTLL5, TTYH3, TUBA1B, TUBG1, TXN2, TXNDC12, UBAP2L, UBE2SP1, UBE2V1, UBQLN4, UBXN1, USF2, WASF2, WNK1, YBX1, YBX3, YWHAB, YWHAE, ZC3H18, ZCRB1, ZFP36L1, ZMAT2

Set: Catacomb Inducible Antagonizes H3K27M-Like GSE131626 1
Study: GSE131626
